24hr etoposide
Rattus norvegicus, Enrichr library TG GATES 2020

Set type: genes differentially expressed in rat or human cells and tissues after a compound
Resource: https://toxico.nibiohn.go.jp/english/

Genes (151):
Acly, Actg1, Acyp2, Adipor2, Adrm1, Aff4, Afg3l2, Akap8l, Akr1c3l1, Anxa1, Anxa4, Arpp19, Arsl, Asns, B4galt1, Batf2, Bckdha, Bkgd, Cacna1f, Ccdc66, Cdk14, Chd7, Chmp1b, Cln3, Cnpl,
Crls1, Ctps1, Cxxc5, Cyp3a9, Cyyr1, Ddx17, Dgkb, Ecscr, Eif2b3, Elovl6, Epb41, Exosc3, Fasn, Gbgt1, GM14744, Gna14, Gnb1, Gpam, Gstm2, Gzma, H2al2l, H6pd, Hmgcs1, Hnrnpa1, Hopx,
Hspa4l, Hycc2, Id4, Ifi44, Ifit1, Ift57, Igf2bp1, Igfbp4, Irf7, Kcnj8, Klf12, Klhl24, Lcn2, Lgals1, LOC100912167, LOC102547700, LOC102549942, LOC102551211, LOC102551251, LOC102554026, LOC102555400, LOC501038, Lyrm9, Map3k12, Me1,
Micu2, Mocos, Mpeg1, Mup4l1, Mybl1, Naa15, Nfia, Nfkbiz, Nim1k, Nup54, Nusap1, Obp3, Paip1, Palm2akap2, Pdpk1, Peli2, Pgm2l1, Pik3r1, Pklr, Plin2, Plin3, Pnpla3, Ppp1r14a, Ppp1r3b, Prpf4b,
Prrc1, Psat1, R3hdm2, Rab11fip2, Rbbp8, Rbx1, Rcan2, RGD1559600, Ring1, Rnf213, RPS4L, RT1-S3, Scd, Sectm1b, Slc16a6, Slc25a15, Slc25a44, Slc2a5, Slc35f1, Slc3a2, Snrnp48, Snrpa1, Srpk2, Sv2b, Syncrip,
Synpo, Taf11l1, Tagln, Tap1, Thrsp, Tkfc, Tm2d1, Tmem178a, Tmem252, Tnfrsf9, Tpm2, Tra2a, Tram1, Trex1, Trpm7, Tstd3, Tsx, Ube2k, Ube2l6, Ubl5, Upk1b, Wls, Zbtb20, Zbtb35, Zfp503,
Zswim6
